Organism: Homo sapiens
Source: Harmonizome dataset LINCS L1000 CMAP Signatures of Differentially Expressed Genes for Small Molecules
Set type: small molecule perturbation
Association: gene-small molecule associations by differential expression of gene following small molecule perturbation
Measurement: gene expression by L1000 assay

Increased expression (8):
ENC1, FABP7, TIPARP, SLC2A1, TXNIP, VEGFA, ST6GALNAC5, FOXG1

Decreased expression (30):
- 1060P11.3
- ACAT1 (acetyl-CoA acetyltransferase 1)
- ADIRF (adipogenesis regulatory factor)
- AGR2 (anterior gradient 2, protein disulphide isomerase family member)
- AZGP1 (alpha-2-glycoprotein 1, zinc-binding)
- CAST (calpastatin)
- CEACAM5 (CEA cell adhesion molecule 5)
- CNN1 (calponin 1)
- CPE (carboxypeptidase E)
- CXCL12 (C-X-C motif chemokine ligand 12)
- CYFIP2 (cytoplasmic FMR1 interacting protein 2)
- DUSP6 (dual specificity phosphatase 6)
- ERG (ETS transcription factor ERG)
- FGF13 (fibroblast growth factor 13)
- H1-0 (H1.0 linker histone)
- IFRD2 (interferon related developmental regulator 2)
- IGHM (immunoglobulin heavy constant mu)
- KRT18 (keratin 18)
- LXN (latexin)
- PCDH9 (protocadherin 9)
- POU2AF1 (POU class 2 homeobox associating factor 1)
- PRKCH (protein kinase C eta)
- PXDN (peroxidasin)
- RPS27L (ribosomal protein S27 like)
- RRAGD (Ras related GTP binding D)
- S100P (S100 calcium binding protein P)
- SH3BP5 (SH3 domain binding protein 5)
- SLC39A8 (solute carrier family 39 member 8)
- SUZ12 (SUZ12 polycomb repressive complex 2 subunit)
- ZW10 (zw10 kinetochore protein)

Gene list: BRD-K87932577_-666_MCF7_6.0_h_10.0_um
